CPC004 HA1E 6H-meloxicam sodium-10.0
Homo sapiens, Enrichr library LINCS L1000 Chem Pert

Set type: genes differentially expressed after treatment with a drug or compound
Resource: https://clue.io/

Up-regulated or higher (50):
- AP1M2 (adaptor related protein complex 1 subunit mu 2)
- NMT1 (N-myristoyltransferase 1)
- ADIPOR1 (adiponectin receptor 1)
- RASA1 (RAS p21 protein activator 1)
- PLS3 (plastin 3)
- MROH9 (maestro heat like repeat family member 9)
- DCTN1 (dynactin subunit 1)
- GABBR2 (gamma-aminobutyric acid type B receptor subunit 2)
- ELK4 (ETS transcription factor ELK4)
- CD163 (CD163 molecule)
- AMZ2 (archaelysin family metallopeptidase 2)
- CAPZA2 (capping actin protein of muscle Z-line subunit alpha 2)
- ETF1 (eukaryotic translation termination factor 1)
- EPS8L1 (EPS8 signaling adaptor L1)
- IKZF1 (IKAROS family zinc finger 1)
- SRGN (serglycin)
- RASGRF1 (Ras protein specific guanine nucleotide releasing factor 1)
- P4HA2 (prolyl 4-hydroxylase subunit alpha 2)
- CPNE6 (copine 6)
- ABHD2 (abhydrolase domain containing 2, acylglycerol lipase)
- SPPL2B (signal peptide peptidase like 2B)
- DSP (desmoplakin)
- RBMX (RNA binding motif protein X-linked)
- PODXL (podocalyxin like)
- B3GALT1 (beta-1,3-galactosyltransferase 1)
- CENPN (centromere protein N)
- CCHCR1 (coiled-coil alpha-helical rod protein 1)
- CDC42BPA (CDC42 binding protein kinase alpha)
- TRIM13 (tripartite motif containing 13)
- PLXNB1 (plexin B1)
- CD86 (CD86 molecule)
- CAMSAP1 (calmodulin regulated spectrin associated protein 1)
- CREB3L1 (cAMP responsive element binding protein 3 like 1)
- GABRG2 (gamma-aminobutyric acid type A receptor subunit gamma2)
- BNC2 (basonuclin zinc finger protein 2)
- PLXDC1 (plexin domain containing 1)
- LHCGR (luteinizing hormone/choriogonadotropin receptor)
- POLR3F (RNA polymerase III subunit F)
- PLP1 (proteolipid protein 1)
- NFIB (nuclear factor I B)
- ABCC3 (ATP binding cassette subfamily C member 3)
- APC2 (APC regulator of Wnt signaling pathway 2)
- AOX1 (aldehyde oxidase 1)
- SQLE (squalene epoxidase)
- CASKIN2 (CASK interacting protein 2)
- AKAP13 (A-kinase anchoring protein 13)
- SRPK3 (SRSF protein kinase 3)
- CCNH (cyclin H)
- ZXDB (zinc finger X-linked duplicated B)
- PLSCR4 (phospholipid scramblase 4)

Down-regulated or lower (41):
NALF2 ZNRF4 ZNF84 CELA2B HUNK PRDM5 IL22RA1 APRT ZZEF1 DDX28 IGFBP1 DDX19A ASPH CALCRL GJB3 POLR1HASP ZNF839 CHAC1 HUS1 DDX18 ALDH3A2 ZNF132 TCF12 XPNPEP2 HNRNPL
CFLAR RADX CTTN ATP6V0A1 OR10J1 PDE4DIP ATXN2L ACAA2 TALDO1 TANC2 WASHC3 ZZZ3 ARHGEF18 GGCX RFC5 RTN3
